Diphenhydramine_COLO 205
Homo sapiens, Harmonizome dataset Tahoe Therapeutics Tahoe 100M Perturbation Atlas

Diphenhydramine perturbation in COLO 205 cell line (Tahoe Therapeutics)

Set type: drug perturbation
Association: gene-drug perturbation associations by differential expression of gene following drug perturbation
Measurement: gene expression by RNA-seq

Increased expression (100):
HSP90B1, PTBP3, P4HA1, TXNIP, MBNL2, RNF149, ERRFI1, BCLAF1, PTEN, MACC1, B4GALT5, CCNL1, EHF, RNF43, RUNX1, SREBF2, ARGLU1, SPTBN1, ATP2C2, TOP2A, MGAT5, MBOAT2, ARRDC3, NRIP1, ZMYM2,
PDIA3, UTY, FHIP1A, BHLHE40, UBR2, ZDHHC20, TMEM51, HELZ, IFNGR1, PPP1CB, NEDD9, UBAC2, TBL1XR1, CREB3L2, PDK3, SORBS1, RALGAPA2, RREB1, PRELID2, GRAMD2B, SNTB1, MKI67, GFPT1, AFF1, H1-0,
MCTP2, RHOBTB3, RASSF6, HIVEP3, GOLGA4, NAMPT, SUCO, LMTK2, KCNK1, TMEM39A, RBM26, TENT2, ZC3H11A, CENPF, TFG, SEC24D, ARHGAP32, USP9X, TIPARP, FTH1, RBM39, GRK3, GPCPD1, CMPK1, ESYT2,
ETNK1, DIAPH3, CPEB4, STK24, MYH9, PCK1, FNDC3A, PHC3, TRIM2, USPL1, TNRC6A, TMEM62, CD46, TSC22D2, SLC37A1, ELF3, BTBD9, SEC61A1, FRK, GALNT3, METTL15, YEATS2, UBL3, USP3, DENND4C

Decreased expression (100):
TPT1, INTS6, PTMA, RNF213, GAPDH, B2M, SP100, EPSTI1, ANXA2, LCN2, LYZ, EGR1, HLA-B, ACTG1, STAT1, PARP14, RIGI, GCLC, IFI6, AREG, PERP, NFAT5, XAF1, HCN1, FTL,
C6orf132, PLSCR2, RAB7A, GMDS, MX2, TM4SF1, VCL, SQSTM1, RPL35A, ZSWIM6, LMO7, PKM, IFIT3, RPL34, SYNE2, MX1, MUC20, EXT1, PABPC1, RSAD2, RPL23, CHST11, TM4SF19, RPL7L1, TMSB10,
PLA2G2A, RPS24, IGFBP3, ERN1, CATSPERB, LOC102724023, NPSR1, ASPH, MCL1, PMP22, SLC38A2, ANKRD10, CYP3A5, RPL31, POU2F2, STS, EIF2AK2, RPS6, IER3, RABGAP1L, CTNNA1, MT2A, IFIT2, HLA-E, HSP90AA1,
SLC38A1, DDX60L, IFI27, DDX60, LAMA4, N4BP2L2, RPL19, SMAD3, MAP7, CUX1, RPLP1, OAS2, KPNB1, UBAP2, YWHAB, S100A6, NT5C3A, GULP1, MAML2, TSHZ2, HLA-C, IFIH1, STAU1, EIF1, RPS29
